# Unraveling Recombinant Baculovirus Delivery GSE158603 1

Organism: Homo sapiens
Source: Enrichr library RNAseq Automatic GEO Signatures Human
Set type: genes differentially expressed between conditions of a GEO RNA-seq study

Up-regulated or higher (250):
HS6ST3, SULF1, FOS, H6PD, GATAD1, ASPNAT, SH3D19, PDK1, SLC1A1, POPDC1, PAG1, BMP3, FNDC10, DEPTOR, RAB11FIP3, PRSS50, PCED1A, SGTB, CHDH, CCBE1, MARVELD1, SPRY1, SLC1A4, E2F2, SNTB2,
ENDOD1, ADCY1, CMTM4, LRP11, ZBTB1, RPS6KA2, GOLGA6L6, PGM1, FOXB1, IRS4, ANKRD16, AMMECR1, MBP, PLEKHH1, MAP6, ZNF260, ARNT2, PGRMC2, TNFAIP8, TMED8, PLAGL1, GPR157, ATP6V1B1, UFL1, CDHR1,
ERN1, XPC, TMEM87B, KAT14, CYP3A7, SBK1, SIX5, EXOC2, KLHL29, FBXW8, KCTD12, PI4K2B, MN1, VEGFA, PPM1L, ZNF704, STOX2, B4GALT6, AGAP1, PRSS12, ROR1, HADH, GCNT1, ERBB4, RP11-1212A22.4,
LOX, EEA1, GLCCI1, IQCB1, SRD5A3, NUP210, PLXNA2, TKFC, LONRF2, PROX1, EGLN3, ATP6AP1L, CFAP263, SLC25A40, MYBL1, RNF217, MAGEF1, ANKRD18CP, POU6F1, PNPLA3, LIG1, EPHA4, WNT5B, TMEM250, MDGA1,
RUNX1T1, C1orf226, ALDH5A1, SLC6A9, RSPH3, RNF150, ZCCHC14, NOVA1, SLC6A17, SPON1, COL5A1, ALDH1L2, ITGA8, ACTR3B, NRARP, HGSNAT, RORA, MUC16, DCAF10, SHISA2, H2BC19P, CNDP2, TRIM9, STC2, ABTB3,
GNAL, OBSL1, ZNF783, GALNT12, BNC2, GTF2IP1, RNPEPL1, NUDT16, BTG2, SLC7A11, EPM2A, PRDM16, AC009022.1, FGFR2, LRP8, NHSL1, FAM216B, TUBE1, FOXK1, LOC102724560, KAZALD1, SDK2, DDIT4, ABCA3, EBF4,
HTRA1, RP6-24A23.6, ZCCHC2, KIAA1958, SMOC1, SLC22A5, ONECUT2, GFOD1, NIBAN1, THEM6, PPP1R3D, NAGLU, BLTP3A, SCARA5, ZNF25, TMEM170B, ANKS6, NPTXR, CAB39, MBD3, NEFM, EEF2K, NUDT19, ZC3H6, PARP16,
TRIM65, GPRIN3, GDF7, AVL9, VLDLR, ZPR1P1, CCNE2, ROBO2, DEAF1, KICS2, ASAP2, CDH23, BCL2, PRB3, SELENON, SOCS2, NBEAP3, WNT5A, PPM1E, ICAM5, SATB1, TMEM178B, AC002310.11, ATG2B, FABP5P7,
UNC119B, CRAT, IGIP, RGS16, BMP6, TTC13, PARVB, MFSD6, NT5M, KIF26B, LAMA4, ZBTB44, ASNSP1, PRKACB, GXYLT2, AC004945.1, EOLA1, PPP1R10, TSC22D3, ARPIN, PLXDC2, GAN, TTC39B, KCNAB1, FGF9,
DZIP1, CFAP161, NLN, FOXRED2, TYSND1, FBXO4, ZNF548, LAMA3, NMRK1, ANKRD49, SIM1, NANP, OGFRL1, GNG4, DGKH, ATP6V0A2, SYNM, COLGALT2, ST3GAL1, PPP4R4, INSM1, INTS3, TMTC4, RNF152, PKD2

Down-regulated or lower (250):
RP11-365D23.2, RP11-46A10.8, TMPPE, BRD8, SMUG1, KLHL26, TRA2A, RIMBP3, MRPL1, RP11-108K14.8, LCN8, FARS2, PLAU, ZNF574, NFATC1, PDE3B, XXBAC-BPG111L9.8, PLPPR3, TACC3, MRPL23, RP4-734P14.4, AGGF1P1, SCG5, BANP, IL17C,
NPB, MYLK2, TCP10L, STAB1, QRICH2, SUSD2, AL021546.6, PKMP1, ITGA3, CAND2, CREBRF, TIPE2, CDCA2, AC004158.1, TMBIM1, CEP72, SALL3, ANKRD26P1, ECEL1P3, KRT18P60, EMC10, VMA12, NFKBIA, SLC45A3, SLC16A3,
F2, SMTN, ID3, CICP3, ZFP2, PSRC1, CICP16, RP11-680G24.4, TSSC4, POMC, KRTAP19-1, RFPL3S, CDC20, DTNBP1, TMC6, AMOTL2, H1-0, WDR25, A4GALT, CIMIP2A, JUN, DACH2, BAIAP2L2, TNRC18P1, GDPD5,
MPRIPP1, POM121L9P, CCR6, FLRT3, CCDC154, RIGI, GFRA3, RP11-356I18.1, HSPA6, GPR179, HOXA5, CNKSR1, RHBDF1, GPX3, ADAMTS1, CICP5, MCOLN1, FEM1A, CENPBD1P, ABTB1, SERTAD1, H3C6, ZBTB46, RING1, CTRB1,
ASMT, FRRS1, TAF7L, PTGDR2, FIBCD1, KRABD2, ARRDC3, GORAB, FGFR3, STAG1, COLQ, RPL5P34, ALPP, MYH14, RP11-411B6.6, ITGAM, PPL, EGLN2, HEXIM1, SIDT2, DDX11L1, AMN, ID4, PABPN1, TCF3P1,
BMS1P10, SLC35B2, KRT8P36, OR2B6, QRFP, BIK, PRRG3, ID2, XXBAC-BPG246D15.9, CLEC18B, GSN, ARHGEF16, PLAC1, HAP1, H2AC15, CCDC116, TEPSIN, FOXD4L1, TSPYL3, RP11-69H7.2, UBALD2, HOXA6, ORMDL2, TM2D1, BMS1P7,
SLC26A3, FOXD4L5, HPDL, FUOM, CRIP2, MGAM, TBX21, SURF1, CICP22, VPS37B, ABHD17AP3, NPBWR2, RHOQP1, NINJ2, INPP5J, AK1, GPR146, ABCC8, CICP27, HYAL2, TNFRSF18, TNFRSF12A, DIRAS3, IGHEP2, CATSPERD,
DNAH10OS, SMAD6, ABC7-42391500H16.4, SYT3, GPR78, SPEF1, LRRC49, JSRP1, NAALADL1, KIF5A, CEL, DNAJC25, PLD4, RP11-463O9.1, BMPER, RPL6P12, RIPOR3, TSNAXIP1, PLCH2, CYB561D2, ANKRD1, DCHS1, FOXD4, SLC25A18, P4HTM,
RPL7AP33, ADAMTS12, ARHGAP6, HAPLN3, HERC2P10, TECPR2, DHRS7B, ZDHHC14, EMILIN2, ATAD3C, LINC01347, ANO4, DOC2A, MAP1S, DNAH10, ID1, RNF103-CHMP3, WEE1, HNRNPUL2-BSCL2, SYT11, HCAR2, MCAM, CELF6, ZFTA, CDH15,
CBX6, SMAD7, ST6GALNAC1, FGF22, HOXA3, NEFH, ITGA7, ARHGAP45, FES, SLC9A9, CCDC142, SOX4, NBPF11, GZMM, JMJD1C, HLA-DMB, GS1-124K5.9, DDX11L10, CH17-260O16.1, MRC1, FLVCR2, RP11-325E5.4, NOTCH3, GPAA1, SLC22A17

Study: GSE158603
